Organism: Homo sapiens
Source: Harmonizome dataset LINCS L1000 CMAP Signatures of Differentially Expressed Genes for Small Molecules
Set type: small molecule perturbation
Association: gene-small molecule associations by differential expression of gene following small molecule perturbation
Measurement: gene expression by L1000 assay

Increased expression (147):
1060P11.3, ABHD4, ACBD3, ANKRD10, ANKRD11, AQP3, ARHGEF2, ASNS, ATF3, ATF4, BAG3, BRD4, CD55, CDH11, CEACAM6, CEBPG, CHIC2, CHMP1B, CHST11, COL10A1, COL5A1, CPM, CSRP1, CTSL, CXCL13,
CXCL8, DDIT3, DDIT4, DEPP1, DIO2, DNAJB1, DNAJB9, DNAJC6, DUSP1, DUSP5, EIF5, ELOVL5, ENC1, FADS1, FASTKD5, FOSL1, FTH1, GADD45A, GADD45B, GARRE1, GARS1, GCLM, GEM, GPRC5A, HBEGF,
HECA, HERPUD1, HMGCS1, HMOX1, HSPA1A, HSPA6, HSPA8, HSPA9, HSPB1, HSPH1, HTATIP2, IFRD1, IGKV4-1, INHBA, IRS2, ISLR, ITGBL1, JUNB, JUND, KLF7, KRT7, KRT81, LAMC2, LAMP2, LDLR,
LIMCH1, LRRC8B, MAFB, MAFF, MAGEB2, MAP1LC3B, MARS1, MBNL2, MCL1, ME1, MICAL2, MICALL1, MIR22HG, MLF1, MMP11, MMP7, MTHFD2, NEDD9, NOTCH3, NPC1, NXF1, OSER1, PALLD, PLAT, PLAUR,
PMAIP1, PMEPA1, POPDC3, PPP1R15A, PRG2, PTP4A1, PTX3, RGS2, RGS4, RIOK3, RIPK2, RND3, RNMT, RPS6KA2, RRP12, SARAF, SAT1, SEC63, SERPINE1, SERPINH1, SFRP4, SFTPA2, SFTPB, SIK1, SLC1A4,
SLC25A14, SLC3A2, SLC7A11, SMOX, SPAG9, SPRR3, SQSTM1, SRGN, TACSTD2, TARS1, TNFAIP3, TRIB3, TSC22D3, TSKU, TUFT1, TXNRD1, UAP1, UFD1, WARS1, YPEL5, ZFP36, ZNF394

Decreased expression (91):
- ABAT (4-aminobutyrate aminotransferase)
- ADH1B (alcohol dehydrogenase 1B (class I), beta polypeptide)
- ADIPOQ (adiponectin, C1Q and collagen domain containing)
- ADIRF (adipogenesis regulatory factor)
- AHNAK2 (AHNAK nucleoprotein 2)
- ANXA4 (annexin A4)
- B3GNT1
- BIRC5 (baculoviral IAP repeat containing 5)
- BMP4 (bone morphogenetic protein 4)
- CA12 (carbonic anhydrase 12)
- CCNA2 (cyclin A2)
- CCND2 (cyclin D2)
- CDKN1B (cyclin dependent kinase inhibitor 1B)
- CENPA (centromere protein A)
- CHRDL1 (chordin like 1)
- COA3 (cytochrome c oxidase assembly factor 3)
- CPNE3 (copine 3)
- CRIP1 (cysteine rich protein 1)
- CRYZ (crystallin zeta)
- CXADR (CXADR cell adhesion molecule)
- CYBA (cytochrome b-245 alpha chain)
- CYP3A5 (cytochrome P450 family 3 subfamily A member 5)
- DCPH1 (damage control phosphatase 1)
- DLGAP5 (DLG associated protein 5)
- EHD3 (EH domain containing 3)
- ENPP2 (ectonucleotide pyrophosphatase/phosphodiesterase 2)
- ERBB2 (erb-b2 receptor tyrosine kinase 2)
- ERBB3 (erb-b2 receptor tyrosine kinase 3)
- ESR1 (estrogen receptor 1)
- FCGBP (Fc gamma binding protein)
- FGB (fibrinogen beta chain)
- FHL1 (four and a half LIM domains 1)
- GINS1 (GINS complex subunit 1)
- GJA1 (gap junction protein alpha 1)
- GPX3 (glutathione peroxidase 3)
- GSTT1 (glutathione S-transferase theta 1)
- HLF (HLF transcription factor, PAR bZIP family member)
- HMGA2 (high mobility group AT-hook 2)
- IFITM1 (interferon induced transmembrane protein 1)
- IFITM2 (interferon induced transmembrane protein 2)
- IFITM3 (interferon induced transmembrane protein 3)
- ITIH5 (inter-alpha-trypsin inhibitor heavy chain 5)
- IVNS1ABP (influenza virus NS1A binding protein)
- KANK1 (KN motif and ankyrin repeat domains 1)
- KCNMA1 (potassium calcium-activated channel subfamily M alpha 1)
- KIF20A (kinesin family member 20A)
- KRT19 (keratin 19)
- LOC100505650
- MAN1A1 (mannosidase alpha class 1A member 1)
- METRN (meteorin, glial cell differentiation regulator)
- MUC2 (mucin 2, oligomeric mucus/gel-forming)
- MYCBP (MYC binding protein)
- NPTX1 (neuronal pentraxin 1)
- OSBPL10 (oxysterol binding protein like 10)
- PCGF2 (polycomb group ring finger 2)
- PCNA (proliferating cell nuclear antigen)
- PEBP1 (phosphatidylethanolamine binding protein 1)
- PGAM1 (phosphoglycerate mutase 1)
- PIP4K2B (phosphatidylinositol-5-phosphate 4-kinase type 2 beta)
- PLA2G2A (phospholipase A2 group IIA)
- PLK1 (polo like kinase 1)
- POLG2 (DNA polymerase gamma 2, accessory subunit)
- PRUNE2 (prune homolog 2 with BCH domain)
- PTGER2 (prostaglandin E receptor 2)
- PXMP2 (peroxisomal membrane protein 2)
- PYCARD (PYD and CARD domain containing)
- RARRES1 (retinoic acid receptor responder 1)
- REG1A (regenerating family member 1 alpha)
- RELN (reelin)
- RNF128 (ring finger protein 128)
- RRM2 (ribonucleotide reductase regulatory subunit M2)
- SDC2 (syndecan 2)
- SERPINA5 (serpin family A member 5)
- SERPINF1 (serpin family F member 1)
- SHMT1 (serine hydroxymethyltransferase 1)
- SLC3A1 (solute carrier family 3 member 1)
- SORL1 (sortilin related receptor 1)
- SPARC (secreted protein acidic and cysteine rich)
- SPON1 (spondin 1)
- SRSF1 (serine and arginine rich splicing factor 1)
- ST6GAL1 (ST6 beta-galactoside alpha-2,6-sialyltransferase 1)
- TBC1D16 (TBC1 domain family member 16)
- TFF1 (trefoil factor 1)
- TGFBR2 (transforming growth factor beta receptor 2)
- TGFBR3 (transforming growth factor beta receptor 3)
- TNFRSF11B (TNF receptor superfamily member 11b)
- TOP2A (DNA topoisomerase II alpha)
- TUBB (tubulin beta class I)
- TYMS (thymidylate synthetase)
- UBE2C (ubiquitin conjugating enzyme E2 C)
- UGT2B17 (UDP glucuronosyltransferase family 2 member B17)

Set: BRD-K60230970_-666_HEPG2_6.0_h_10.0_um
